Set: BRD-K31412180_-666_HEPG2_6.0_h_10.0_um
Species: Homo sapiens
Database: Harmonizome dataset LINCS L1000 CMAP Signatures of Differentially Expressed Genes for Small Molecules
Set type: small molecule perturbation
Association: gene-small molecule associations by differential expression of gene following small molecule perturbation
Measurement: gene expression by L1000 assay

Increased expression (58):
ACKR3, ADA, AMIGO2, APBB2, ARL4C, ARMCX2, ATP2A3, CAV1, CCDC86, CD200, CD9, CD93, CDH13, CHEK1, COL8A2, CORO1A, CPE, CREB1, CXCL9, DOCK4, ENPP1, FLT1, GJA1, GULP1, IFNAR1,
IL1R1, KRT23, LMO3, LPAR6, MARCHF6, MMP2, NPTX2, PAFAH1B1, PAPSS2, PRKCI, PRKX, PXDN, RGCC, RGS5, RND3, RSU1, RTN2, SDC1, SNX7, SOD2, SOX2, SPARCL1, SPOCK1, SULF1, TCF4,
TENT4A, TGFB3, TMEM158, TPSAB1, TTC39A, VTCN1, WASHC5, XIST

Decreased expression (38):
AKR7A2, ALDH1A1, APOA1, APOA2, AQP3, CASP7, CDH2, COL9A3, CXCL12, CXCL8, CYP1B1, DDX3Y, DKK1, DSP, EIF1AY, JMJD6, JPT1, KCNE4, KDM5D, KIF20A, LTF, MAMLD1, MARCKS, MSX1, NR2F2,
PHLDA1, SERPINB1, SERPINE2, SFRP1, SLC27A2, SLC2A3, STAT1, TCN1, TENT5A, TFPI, TGFBR2, TGFBR3, TMBIM6
